Set: Filgotinib_NCI-H661
Species: Homo sapiens
Database: Harmonizome dataset Tahoe Therapeutics Tahoe 100M Perturbation Atlas
Description: Filgotinib perturbation in NCI-H661 cell line (Tahoe Therapeutics)
Set type: drug perturbation
Association: gene-drug perturbation associations by differential expression of gene following drug perturbation
Measurement: gene expression by RNA-seq

Increased expression (100):
ERBB4 UACA CDH10 NTM ZNF292 TSC22D2 SEMA3A COL5A2 PDGFC TRPS1 ADGRL3 SHROOM3 CDH6 PLPP1 PARD3B PRTG ZFAND3 RAPGEF2 DST KMT2E HSP90AB1 ANK2 WDR43 METAP2 FNDC3B
PPP1R12A CTNNA3 ADGRL2 ADGRV1 RALGAPA1 TENM3 ZEB2 MTF2 TOP2A MATR3 ROBO1 ZFPM2 CENPF ZNF608 RERE BACH2 CDC73 SRP54 HS3ST5 DYRK1A NOP58 SEMA3C G2E3 PUM1 SOX5
PCLO RAD21 THBS1 PGAP1 MARCHF6 SETD5 PUM2 TOX NIPBL FIGN VPS13B POLR2B MPG DDAH1 ARID2 NHSL1 APP PCDH9 FBXO11 GPC3 MEIS2 PDE4D ZFHX4 SUPT5H STAG2
RTN4 MKLN1 UBE2G1 CHD1 RBM33 VAPA ZNF385D AKAP13 ZBTB35 RYBP NFKBIA LRRC4C HNRNPC EGLN1 PDS5B GULP1 PRR16 CSMD3 RAD51B HNRNPA1 HMGA2 PRP4K CDH19 RBM25 TCF12

Decreased expression (100):
- VIM (vimentin)
- PTMA (prothymosin alpha)
- TMSB10 (thymosin beta 10)
- RPS16 (ribosomal protein S16)
- GAPDH (glyceraldehyde-3-phosphate dehydrogenase)
- HSPA5 (heat shock protein family A (Hsp70) member 5)
- RPS6 (ribosomal protein S6)
- RPL35A (ribosomal protein L35a)
- RPS8 (ribosomal protein S8)
- TPT1 (tumor protein, translationally-controlled 1)
- ISG15 (ISG15 ubiquitin like modifier)
- RPL37A (ribosomal protein L37a)
- RPLP1 (ribosomal protein lateral stalk subunit P1)
- CTNNA2 (catenin alpha 2)
- RPL37 (ribosomal protein L37)
- B2M (beta-2-microglobulin)
- RPS27A (ribosomal protein S27a)
- RPL11 (ribosomal protein L11)
- COL1A2 (collagen type I alpha 2 chain)
- MDK (midkine)
- RPL12 (ribosomal protein L12)
- RPS19 (ribosomal protein S19)
- ACTG1 (actin gamma 1)
- RPL31 (ribosomal protein L31)
- CAVIN1 (caveolae associated protein 1)
- RPS12 (ribosomal protein S12)
- IRF2BP2 (interferon regulatory factor 2 binding protein 2)
- RPL19 (ribosomal protein L19)
- EIF1 (eukaryotic translation initiation factor 1)
- RPL9 (ribosomal protein L9)
- RIGI (RNA sensor RIG-I)
- RPL7A (ribosomal protein L7a)
- RPS13 (ribosomal protein S13)
- RPLP2 (ribosomal protein lateral stalk subunit P2)
- RPL23 (ribosomal protein L23)
- S100A10 (S100 calcium binding protein A10)
- RPL26 (ribosomal protein L26)
- ENO1 (enolase 1)
- FTL (ferritin light chain)
- MYL12B (myosin light chain 12B)
- RPS29 (ribosomal protein S29)
- CNRIP1 (cannabinoid receptor interacting protein 1)
- ATF4 (activating transcription factor 4)
- RPS17 (ribosomal protein S17)
- GNAS (GNAS complex locus)
- WSB1 (WD repeat and SOCS box containing 1)
- HSP90B1 (heat shock protein 90 beta family member 1)
- RPL5 (ribosomal protein L5)
- APOE (apolipoprotein E)
- RPS3 (ribosomal protein S3)
- RPL28 (ribosomal protein L28)
- SQSTM1 (sequestosome 1)
- RACK1 (receptor for activated C kinase 1)
- SPAG9 (sperm associated antigen 9)
- RPL34 (ribosomal protein L34)
- RPS24 (ribosomal protein S24)
- RPS10 (ribosomal protein S10)
- RPS21 (ribosomal protein S21)
- PSMA7 (proteasome 20S subunit alpha 7)
- RPL27 (ribosomal protein L27)
- RPL38 (ribosomal protein L38)
- STAT1 (signal transducer and activator of transcription 1)
- STAT3 (signal transducer and activator of transcription 3)
- RPL36A (ribosomal protein L36a)
- HSPB1 (heat shock protein family B (small) member 1)
- AKAP12 (A-kinase anchoring protein 12)
- RPL30 (ribosomal protein L30)
- RPS15 (ribosomal protein S15)
- SCD (stearoyl-CoA desaturase)
- SLC2A3 (solute carrier family 2 member 3)
- SIPA1L3 (signal induced proliferation associated 1 like 3)
- PPDPF (pancreatic progenitor cell differentiation and proliferation factor)
- RPS23 (ribosomal protein S23)
- IFIH1 (interferon induced with helicase C domain 1)
- ASPH (aspartate beta-hydroxylase)
- GARS1 (glycyl-tRNA synthetase 1)
- FGF13 (fibroblast growth factor 13)
- RPL8 (ribosomal protein L8)
- RPLP0 (ribosomal protein lateral stalk subunit P0)
- P4HA1 (prolyl 4-hydroxylase subunit alpha 1)
- MAP4K4 (mitogen-activated protein kinase kinase kinase kinase 4)
- COL3A1 (collagen type III alpha 1 chain)
- PGK1 (phosphoglycerate kinase 1)
- ST13 (ST13 Hsp70 interacting protein)
- RPS25 (ribosomal protein S25)
- HSPD1 (heat shock protein family D (Hsp60) member 1)
- FAM177A1 (family with sequence similarity 177 member A1)
- COX4I1 (cytochrome c oxidase subunit 4I1)
- DNAJB1 (DnaJ heat shock protein family (Hsp40) member B1)
- HMGA1 (high mobility group AT-hook 1)
- EIF2S2 (eukaryotic translation initiation factor 2 subunit beta)
- FNDC3A (fibronectin type III domain containing 3A)
- RSL1D1 (ribosomal L1 domain containing 1)
- PTGES3 (prostaglandin E synthase 3)
- RPS27 (ribosomal protein S27)
- HSP90AA1 (heat shock protein 90 alpha family class A member 1)
- NACA (nascent polypeptide associated complex subunit alpha)
- UBB (ubiquitin B)
- UBE2B (ubiquitin conjugating enzyme E2 B)
- RPL7 (ribosomal protein L7)
